Organism: Homo sapiens
Source: Enrichr library Sciplex Drug Perturbation Signatures 2025
Set type: genes differentially expressed after treatment with a drug or compound
Resource: https://jaspar.elixir.no/

Up-regulated or higher (498):
ABCA3, ABCA7, ABCC4, ABCC5, ABL2, ACACA, ACADM, ACSS2, ACYP2, ADGRE2, ADGRL1, ADIPOR2, ADNP, AFG3L2, AGAP3, AHCTF1, AHCYL2, AHDC1, AIG1, AK1, AKR1A1, ALG8, ANAPC16, ANKRD10, ANO10,
ANXA11, AP2B1, APBA2, API5, APTX, ARHGAP12, ARHGAP21, ARID1A, ARL15, ARMH3, ASCC3, ASH1L, ATAD3B, ATF6, ATM, ATP1B3, ATP2B1, ATP2C1, ATXN7L1, BCR, BDP1, BMP2K, BRD2, BRI3BP, BSG,
CA8, CAMKMT, CAND1, CCAR1, CCDC138, CCDC91, CCT4, CD58, CDC14A, CDC16, CDC42BPA, CDC73, CDK13, CDK5RAP1, CDK8, CDYL, CELF2, CHCHD3, CHML, CHPT1, CHST11, CLEC16A, CLYBL, CMSS1, COA1,
COLGALT2, COMMD1, CPQ, CREB5, CRPPA, CTCF, CUL5, CUX1, CYSTM1, DARS1, DBF4, DCAF6, DCP1A, DDX49, DEAF1, DENND1A, DENND4C, DFFA, DGCR2, DHRS3, DLG1, DMXL1, DNAH14, DNAH8, DNAJC11,
DNAJC2, DYM, EEF1D, EEF2, EFCAB14, EFL1, EHMT1, EIF2B3, EIF3B, EIF3H, EIF3K, EIF4G3, EML4, ENPP3, EPB41, EPM2AIP1, ERC1, ESCO1, ESRRA, ETFA, EVL, EXOC6, FAF1, FAF2, FAM178B,
FAM222B, FANCA, FASN, FASTKD1, FBXO11, FBXO34, FBXO42, FBXO7, FER, FHIT, FNBP4, FNDC3A, FNIP2, FRRS1, FTO, FUBP3, GABPB1, GABRG3, GALK2, GALNT10, GLMN, GLYR1, GMDS, GNB1, GNPDA1,
GOLGA4, GOLM2, GOSR1, GPHN, GRIN2D, GRTP1, GSE1, GSPT1, GTF2H3, HERC1, HMGCS1, HNRNPF, HS2ST1, HSPA5, HSPA9, IARS1, IGFBP4, IL12RB2, IMMP2L, INO80, INSIG1, IPO7, IREB2, ITCH, ITGA5,
ITSN1, KANSL1, KAZN, KDM2A, KDM4C, KHDC4, KHDRBS1, KIAA0319L, KIAA1958, KLHL18, KMT5B, KRT10, LARP4B, LARS1, LATS1, LCLAT1, LDHA, LEF1, LETM1, LMBR1, LMO2, LPIN2, LRCH3, LRPPRC, LRRC41,
LSM14A, LYRM4, LZTR1, MACROD1, MAD1L1, MAPK1, MAPK1IP1L, MARCHF7, MATR3, MBOAT7, MCPH1, MED12, MED27, MFSD11, MGST1, MICAL3, MIMS1, MLLT10, MMP12, MMS19, MOB1B, MRPL4, MTDH, MTMR3, MTREX,
MUSK, MYDGF, MYH10, MYLIP, MYO16, MYO19, MYSM1, NDUFA10, NEDD4L, NEMF, NETO2, NKTR, NOC2L, NOL10, NPL, NPRL3, NR6A1, NSMCE2, NSUN4, NUP214, NUP98, ODR4, OGA, OGDH, OLA1,
ORC5, OSBPL6, OSBPL8, OSTC, OXNAD1, P3H1, P4HA1, P4HB, PABPC1, PACC1, PACSIN2, PAICS, PAPOLA, PCNX4, PDCD11, PDE7A, PDIA5, PDLIM5, PDXK, PEAK1, PFKFB4, PGRMC2, PHF14, PHKB, PI4KA,
PIP4K2A, PITHD1, PITPNB, PITPNM2, PITRM1, PLA2G12A, PLAGL1, PLCD1, PLOD3, PMEPA1, POM121, POM121C, PPA1, PPFIA1, PPIB, PPM1E, PPM1F, PPP2R2D, PPP2R5C, PPP3CC, PPP4C, PRELID2, PRKAR1B, PRKRIP1, PROSER2,
PSMD5, PTGES2, PTK2, PUM3, PUS7, RAB23, RAB3IP, RABGAP1L, RAI14, RARS1, RASSF3, RBM15, RBM19, RBM26, RBM28, RBM6, RCOR3, RELN, RERE, RFX7, RHEB, RHOT1, RIOK3, RLF, RNF138,
RNF216, RNF38, RNF4, ROBO2, RPL12, RPL13A, RPL22, RPL29, RPL34, RPL38, RPLP0, RPP38, RPS19, RPS21, RPS29, RPS3, RPS6KA3, RPS9, RPTOR, RRP1B, RUNX1, SACK1A, SCAF4, SCAF8, SCD,
SCFD2, SDCCAG8, SDHB, SEPTIN9, SERBP1, SERPINA2, SFMBT2, SFSWAP, SFXN1, SH3GL3, SIK3, SINHCAF, SIPA1L3, SLC11A2, SLC25A12, SLC25A13, SLC25A17, SLC25A21, SLC27A2, SLC2A1, SLC2A13, SLC35E1, SLC35F2, SLC38A1, SLC39A14,
SLC5A6, SLC6A8, SLC71A2, SLC7A5, SLCO2B1, SMCHD1, SMG6, SMIM44, SND1, SNX1, SNX13, SNX2, SOD2, SPAG9, SPNS1, SQLE, SRPK1, SRSF4, SSR2, ST3GAL2, ST3GAL3, ST8SIA6, STAU1, STK24, STRIP2,
STT3B, SUMF1, SUPT16H, SUPT20H, SUSD1, SUSD6, SUZ12, SWI5, TAF1, TAF15, TAF1D, TANGO2, TBC1D14, TBC1D5, TBCK, TEAD1, TENM1, TFB1M, TFCP2, TFR2, TFRC, TIMM44, TJP2, TM9SF4, TMEM120B,
TMEM131L, TMEM135, TMEM161B, TMEM164, TMEM44, TMOD1, TNFAIP8, TNIK, TNPO2, TOP1, TPD52L1, TRAK1, TRAP1, TRIM24, TRIM27, TRIM33, TRPM7, TSEN2, TSPAN17, TULP4, TWSG1, TYW1, TYW1B, UBAP2, UBE2D2,
UBE2N, UBE3C, UBP1, UGGT2, UPF3A, UQCC1, UQCR11, UQCRC2, UQCRH, USP15, USP36, USP6NL, USP8, VKORC1L1, VMP1, VPS13B, VPS13D, VPS53, VRK1, VTI1A, VWA8, WAPL, WDR26, WDR43, WDR59,
WNT5B, WWOX, XKR3, XPNPEP3, XPO1, XPO4, XPO6, XRN1, ZBTB35, ZBTB38, ZC3HAV1, ZCCHC7, ZFPM1, ZFPM2, ZMYM2, ZMYM4, ZNF124, ZNF207, ZNF431, ZNF609, ZNF618, ZRANB3, ZZZ3

Down-regulated or lower (500):
BAZ2B, RICTOR, BRAF, AP1G1, BRD4, HPCAL1, TGFBR3, RSBN1L, SNX29, CDK6, SLC6A6, NUCKS1, PACS1, PHTF2, GPC5, NLK, TAF4B, POGZ, NUP153, ARID2, BBS4, UBE4B, SNX25, BBX, P2RX1,
GAPDH, NUCB1, NES, LAPTM4B, GARRE1, DLGAP3, BRCA1, TK1, HIVEP1, PAIP2, TAF2, FXR1, STXBP5, CADM2, ADAMTS14, ZEB2, ANKRD11, EPRS1, AMOTL1, MACF1, NFATC3, HNRNPH1, HNRNPD, SAMSN1, ACOT7,
ANKS1A, CHST12, KCTD20, PREPL, DNAJC8, NFE2L2, TMEM161A, CNKSR3, GART, ACTR2, KIF2A, GABRE, FAM13A, SGMS1, PRKCSH, CCNI, MTHFR, DENND4A, UFD1, H3C4, CD2AP, SMYD3, ZNF280D, KLHL24, KDM7A,
KDM5B, ATP2A3, EYA3, FBXL13, DMD, ARHGAP6, RPS6KA5, LRP10, CAP1, AGO3, ANP32B, ASPM, SNAP29, RAB5A, FBXL20, FLNB, TMC6, SEC14L1, NCOA3, ETV6, UBR4, ADGRV1, ADAMTS3, TAC4, CTNNB1,
RBMX, TGFB1, UBAP2L, NOL8, UHRF1, USP34, MARCHF6, SCN9A, HSP90B1, GON4L, KIF13A, URB1, ANXA1, NFATC2IP, GCLM, RTN3, CLASP1, SRPK2, SLC7A11, CENPC, CHD4, DCHS2, KIF20B, H2AC6, LIMS1,
AFG2A, FOXP1, SMAP2, KLHL22, EIF4G1, UBXN7, ANKRD13A, PIK3CB, UTRN, AP3B1, FGF13, CEP85L, ZFYVE28, ELF2, KTN1, NIPBL, HIBADH, SORCS1, CCND3, FNBP1, PTPRC, RORA, ACTN4, BAZ2A, TUBD1,
LONP1, CASP8AP2, SRRM2, MAVS, TBL1X, ARHGEF12, KIF4A, COTL1, SLMAP, BCOR, DIAPH1, HMBOX1, ZNF106, ERI1, SRRM1, PALS1, UBAC1, SMARCC2, IQGAP1, SCG3, GRAP2, SELENOI, NUP58, PKNOX1, DTL,
GNAS, CASC3, TOP2A, SCAND3, ANK1, SLC1A5, MARK3, TTC3, BPTF, LMNA, MYB, HIP1, STAT5A, KMT2E, ERCC1, SF3A3, XRCC5, ARID4B, TES, CFAP161, SCFD1, YWHAG, BTRC, CTNNA1, CSPP1,
NAP1L1, NFIA, GFPT1, PARP1, RBBP4, EIF1, VPS72, ADAM17, PRAME, SYNJ2, SMC6, DIAPH3, EP300, UBA6, SLC44A5, YAF2, TBC1D9B, FNDC3B, TJP1, TACC1, ARFGEF1, VASP, BRWD1, ATF7IP, PSME4,
VIM, YARS1, PCM1, KDM4B, POT1, SKIC3, STAU2, HNRNPM, POLK, MBNL1, MMS22L, CNOT1, ACSM3, CDCP1, PCDH9, NPAT, HECTD1, SSBP2, RHBDD2, GATAD2B, BRD8, DNAJC6, TRIP12, MCM7, PICALM,
RSRC2, MAP4K4, LDLR, HIPK2, SLC25A37, MBOAT2, MLXIP, SLC10A7, WDPCP, USP47, KDM6A, PTPN7, PCED1B, TCAF1, OSBPL9, MTRFR, ABL1, MDN1, CDKAL1, ATXN3, MIA3, HIC2, CAVIN1, DHCR7, ARHGAP15,
CDR2, RAB11FIP1, POTEF, ARID1B, BCL2L1, ANK3, SH2B3, CAPN1, PTPN12, CDC25C, RSRP1, BACH2, DDX46, CSNK1A1, BIRC6, SOS1, TRAPPC12, LBR, XPC, FTL, SKA2, TPX2, OSBPL3, ZC3H13, AFDN,
SUMF2, MED13, TMEM116, CEP170, AAK1, TTC21B, RCC2, GOLPH3L, BLM, SPRED1, TBL1XR1, CDK19, BOD1L1, ZMIZ1, TNRC6B, PARD3B, SFTPA2, RAPGEF1, DCP2, AFF1, LRIF1, MAP7, PIF1, RNF213, HADHA,
EIF5B, RAB1A, KRT19, KIAA0513, RNF115, DLK1, VEPH1, ALDH1A2, SON, AMBRA1, TFPI, RETREG3, MICU1, ATP5F1B, ANTXR2, ADGRE5, KCNQ5, IQGAP2, CKAP5, TUBA1B, RBSN, PAFAH1B2, ADGRB3, MAML2, HNRNPUL1,
HBG1, DYNC1H1, RANBP9, VCL, CLOCK, LRRC8B, MSH2, YIPF4, SLC20A2, ASPH, TTC7B, ADD3, PARP4, MKI67, RPS6KC1, PGPEP1, TLN1, NLRP1, TPR, SYMPK, TGFBR1, DOCK11, PRKAR2B, ANGPT1, CFLAR,
LAMP2, ZER1, ATAD2, MRPS18B, ST6GAL1, RPS15, NAP1L4, RB1CC1, DNM2, CLIP2, B4GALT1, CCDC88A, RYR1, SERF2, IP6K1, HBG2, STMN1, KDM5A, KLHDC10, WAC, HBE1, STX5, LIMD1, ROCK1, SSRP1,
ENO1, LTBP1, QSER1, PXDN, PLCL1, RHOH, GAB2, NBR1, KCNK1, PRKCB, ADAM10, DSTYK, TGOLN2, SMIM14, CEP295, KMT2A, BAZ1A, EPS15, NCALD, MCAM, RTN4, SSBP3, DNASE1, RCOR1, STRN3,
TMED8, H2BC8, SORT1, TNRC18, SFPQ, PTK2B, CEP350, PRKCA, KPNA6, ECPAS, TRIM56, PIEZO1, PRRC2C, NRDC, JARID2, CLIP1, AK4, CTSB, ZBTB20, PTBP3, ABHD3, ATP1A4, ESYT1, NQO2, IGF2BP2,
STON2, PPP2R2A, RAP1B, TFDP2, IL16, TAOK3, ZNF496, ZMYND8, MACO1, PUDP, KIF14, RALGAPA1, MEIS2, RNF157, PUM1, KNL1, CARD11, WARS1, XRCC2, BCAS3, TLE5, EZH1, HELZ, TAF12, TIPRL,
GNGT1, JAK1, SBF2, HSP90AA1, AKAP9, UBE2E1, NCAM2, CENPP, POU2F1, CFH, MSN, SPTBN1, PHACTR4, ABCC1, SLC25A1, KRT8, LIN9, STAT5B, YES1, NMU, LSG1, STEAP1B, HAUS6, CENPF, CLINT1

Gene list: K562 AT9283 1ΜM 24H
